# LJP008 PC3 24H-resveratrol-10

Organism: Homo sapiens
Source: Enrichr library LINCS L1000 Chem Pert
Set type: genes differentially expressed after treatment with a drug or compound
Resource: https://clue.io/

Up-regulated or higher (43):
FRS2, MTSS1, BASP1, HBB, PLAC8, IGHM, DUSP5, PTP4A1, CXCL13, CLDN4, ARL4A, IGKC, RPS11, FBN2, TSPAN13, SELENOP, FBP1, AGR2, TACC2, RTN1, RGS5, RGS1, PRUNE2, SPINT2, DCLK1,
IFI6, WDTC1, GRN, ADGRF5, RHOB, MFAP5, PCP4, AKR1C3, DDAH1, ACAT1, ARID5B, DUSP1, DNAJC6, CORO1A, AOPEP, MELK, DYSF, APLP2

Down-regulated or lower (45):
- CAV1 (caveolin 1)
- FABP4 (fatty acid binding protein 4)
- S100A8 (S100 calcium binding protein A8)
- ATMIN (ATM interactor)
- CD99 (CD99 molecule (Xg blood group))
- IPO13 (importin 13)
- HOXC6 (homeobox C6)
- AUTS2 (activator of transcription and developmental regulator AUTS2)
- IGFBP5 (insulin like growth factor binding protein 5)
- DPYSL3 (dihydropyrimidinase like 3)
- PDGFRA (platelet derived growth factor receptor alpha)
- USP22 (ubiquitin specific peptidase 22)
- GNA15 (G protein subunit alpha 15)
- CFI (complement factor I)
- MAGED1 (MAGE family member D1)
- DCT (dopachrome tautomerase)
- SPINK1 (serine peptidase inhibitor Kazal type 1)
- S100A7 (S100 calcium binding protein A7)
- LRRC17 (leucine rich repeat containing 17)
- CLEC2B (C-type lectin domain family 2 member B)
- LAPTM4B (lysosomal protein transmembrane 4 beta)
- SNAI2 (snail family transcriptional repressor 2)
- COL10A1 (collagen type X alpha 1 chain)
- SMARCC1 (SWI/SNF related BAF chromatin remodeling complex subunit C1)
- KIF14 (kinesin family member 14)
- HOPX (HOP homeobox)
- ZNF395 (zinc finger protein 395)
- ENAH (ENAH actin regulator)
- RBP1 (retinol binding protein 1)
- S100A9 (S100 calcium binding protein A9)
- AKAP8 (A-kinase anchoring protein 8)
- SERPINE2 (serpin family E member 2)
- FABP7 (fatty acid binding protein 7)
- MMP2 (matrix metallopeptidase 2)
- NRN1 (neuritin 1)
- ALDH1A3 (aldehyde dehydrogenase 1 family member A3)
- BHLHE41 (basic helix-loop-helix family member e41)
- ID4 (inhibitor of DNA binding 4)
- SFRP1 (secreted frizzled related protein 1)
- RHOBTB3 (Rho related BTB domain containing 3)
- ADAM12 (ADAM metallopeptidase domain 12)
- EREG (epiregulin)
- REG3A (regenerating family member 3 alpha)
- COL6A2 (collagen type VI alpha 2 chain)
- CXCL5 (C-X-C motif chemokine ligand 5)
